CPC006 RMUGS 6H-curcubitacin i-10.0
Homo sapiens, Enrichr library LINCS L1000 Chem Pert

Set type: genes differentially expressed after treatment with a drug or compound
Resource: https://clue.io/

Up-regulated or higher (67):
CREB1, FAM149B1, PPCDC, C6orf62, HSP90B1, ATP11A, SYNGR3, DDX28, EPOR, ZNF586, ARID5B, CDHR1, KLHL21, ADH5, UBQLN2, ITGA5, FOXC2, CD163, BCL2L14, ERLIN1, HNF4G, CYB5B, ACTG1, CALM3, PCDH7,
ARHGAP25, AP2S1, BCR, HEBP1, KLHL22, NPM1, ZNF821, CCR9, HLF, SYK, DTL, HADHA, CAT, ATXN2L, CLN8, PHGDH, HLTF, ASRGL1, PTK2B, TCERG1, FGF5, ZMIZ1, ITGA6, CCL25, FKSG49,
ETV2, SLC27A3, AMDHD2, UBE2C, OR10H2, HDAC6, SMNDC1, TF, ATP2B1, MELK, JPT2, CLCN7, SH3BP5, MBNL1, AASS, CYLD, CLDN7

Down-regulated or lower (48):
ABHD6 AKAP13 AKTIP AP1S1 ARPP19 BIRC3 CALM1 CCHCR1 CDK10 CHIC2 CHRD CLN3 COCH COPB2 CR2 CRB1 CUL4B CYP39A1 DOCK9 EBP EHD2 EID1 EPS15 GLRX GPR88
HBS1L HUS1 IDUA IGF2R IGFALS IGSF3 KAZALD1 LDHC LHCGR MAPRE3 NPBWR2 NRIP1 NRSN2 NRTN PGRMC1 PHC1 RAB11FIP2 RUVBL1 STAT3 TGFBR2 ULK2 WASHC4 WIPF2
